Gene set: CRCGN016_MCF10A.TP53.M_24H:F08
Species: Homo sapiens
Database: Harmonizome dataset Carcinogenome Chemical Perturbation Carcinogenicity Signatures
Description: nitrosoethylmethylamine 33.15 um perturbation at 24 h in MCF10A.TP53.M (Carcinogenome)
Set type: small molecule perturbation
Association: gene-small molecule perturbation associations by differential expression of gene following small molecule perturbation
Measurement: gene expression by L1000 assay

Increased expression (3):
CHEK1, HDGFL3, EVL

Decreased expression (14):
- COG7 (component of oligomeric golgi complex 7)
- RNF167 (ring finger protein 167)
- UBE3C (ubiquitin protein ligase E3C)
- PSMF1 (proteasome inhibitor subunit 1)
- TRAPPC6A (trafficking protein particle complex subunit 6A)
- TRMT2B (tRNA methyltransferase 2B)
- PPP4C (protein phosphatase 4 catalytic subunit)
- FLCN (folliculin)
- SLC7A5 (solute carrier family 7 member 5)
- TMBIM4 (transmembrane BAX inhibitor motif containing 4)
- MAGT1 (magnesium transporter 1)
- GZMM (granzyme M)
- ZNF611 (zinc finger protein 611)
- ATP8B1 (ATPase phospholipid transporting 8B1)
